# 28d APL

Organism: Rattus norvegicus
Source: Enrichr library TG GATES 2020
Set type: genes differentially expressed in rat or human cells and tissues after a compound
Resource: https://toxico.nibiohn.go.jp/english/

Genes (348):
Aacs, Abca1, Abcb1a, Abcc8, Acat2, Acer2, Acmsd, Acot4, Acsf2, Acsl5, Acsm2, Acsm5, Acss2, Adamtsl4, Adh1-ps1, Adh1c, Adh7, Adora2b, Akr1b7, Akr1c12, Akr1c3, Aldh1a1, Aldh1a7, Aldh1b1, AMD2,
Ap1s3, Apoa4, Arhgap11a, Arhgef3, Arl6ip1, Armc9, Asns, Atp2b2, Atp8a1, Atp8b1, Aurka, BCL2A1A, Bet1, Bmf, Bnip3, Bub1, C1qtnf1, C2h4orf46, Ca3, Ca5b, Casp12, Cavin3, Ccl21, Ccnb1, Ccnb2,
Ccnd1, Ccnf, Ccng1, Cd320, Cd46, Cd8a, Cdc20, Cdc50b, Cdca8, Cdkn2c, Cela1, Cemip, Chd1l, Chek1, Chmp4c, Cidea, Cldn25, Clip2, Clybl, Cmtm6, Cmya5, Col6a3, Colec12, Cpne8, Crat,
Crem, Crybg2, Crym, Csad, Csrp2, Cux2, Cxadr, Cxcl1, Cxcl9, Cyb5b, Cyp2a1, Cyp2j4, Cyp2u1, Cyp3a2, Cyp3a9, Cyp4a1, Cyp51, Dapk1, Dcn, Ddc, Ddhd1, Dhcr7, Dio1, Dlgap5, Dnaja3,
Dusp6, Ebna1bp2, Echdc1, Eci1, Egr1, Lbp, Elovl5, Elovl6, Emp1, Epha3, Erg28, Esco2, Evi2b, Extl1, Fam13a, Fam89a, Fbxo46, Fdft1, Fdps, Fer1l5, Fgl1, Flvcr2, Fmo1, Fmo5, Foxa3,
Foxh1, Fpgs, Frzb, Fyb1, Gas6, Gbp2, Gbp7, Gclm, Gdf15, Gfra1, Glyatl2, GM4961, Gpam, Gpat4, Gpnmb, Gsta3, Gstm3, Gucy1b2, Gulo, H6pd, Hacl1, Hao2, Hdac2, Hmgcs1, Hmmr,
Hpse, Hsd11b1, Hsd17b7, Hspb1, Hykk, Id4, Idi1, IFI211, Ifitm3, Igfbp2, Igsf6, Igtp, Il1rap, Il33, Il6st, Il7, Jak3, Jund, Kcnj15, Kif20a, Klf15, Kng2, Knstrn, L3hypdh, Lancl1,
Laptm4b, Laptm5, Lcmt1, Ldhd, Lepr, LOC100912167, LOC102550246, LOC102550824, LOC102554026, LOC501038, Lox, Lrtm2, Map2k6, Map7d1, Me1, Meox2, Mims2, Mindy2, Mki67, Msmo1, Mtmr12, Mup4l1, MUP8, Mvd, Myo7b,
Naprt, Nectin2, Nedd4l, Nfe2, Nim1k, Nox4, Nqo1, Nr3c1, Nrep, NUDT10, Nuf2, Nupr1, Nusap1, Obp3, Omd, Paqr7, Parp14, Pbk, Pclaf, Pcolce, Pdk4, Pdp2, Phlda3, Phtf1, Pik3r1,
Pim3, Pla1a, Pla2g2d, Plaat3, Pld1, Plekhb1, Plin3, Plpp6, Pltp, Pmepa1, Poteml2, Ppp2r5e, Prc1, Prkcz, Prlr, Prodh2, Prr5, Prtg, Prxl2b, Prxl2c, Pttg1, R3hdm2, Rab17, Rarb, Rasgrp2,
Rassf4, Rbm48, Rbp7, Rcan1, Rgs16, Rgs5, Rhob, Rnf144a, Rnf19a, Rnpepl1, Rpia, RT1-CE5, Rt1-ec2, S100a8, S100a9, Sall1, Satb2, Sc5d, Sds, Sema3c, Sesn1, Sez6, Shisa3, Simc1, Skil,
Slc13a3, Slc13a4, Slc16a10, Slc1a2, Slc22a25, Slc22a30, Slc22a5, Slc22a8, Slc25a15, Slc25a48, Slc44a1, Slc46a1, Slc4a4, Sltm, Snrnp25, Socs3, Spic, Spsb4, Sqle, Srd5a1, Stac3, Stat3, Steap3, Stk17b, Stx18,
Sult1c2a, Sult1e1, Sult2a6, Tcf19, Tent4a, Tfr2, Thbd, Cd7, Tifab, Tm7sf2, Tmem144, Tmem176a, Tmem252, Tmem37, Tmem64, Tmtc1, Tnfrsf9, Tnfsf13, Tom1l3, Tp53inp2, Traf6, Trib1, Trim24, Trim36, Trim59,
Ttk, Twnk, Ubash3a, Ube2c, Ube2t, Ubxn2a, Ugt2a1, Ugt2b1, Ugt2b34, Ugt2b34l1, Vipr1, Vopp1, Vps37b, Vwf, Wfdc2, Wfdc21, Wipi1, Xk, Zdhhc23, Zeb2, Zfp212, Zfp612, Zfp933
